Set: LJP009 MCF7 24H-KIN236-10
Species: Homo sapiens
Database: Enrichr library LINCS L1000 Chem Pert
Set type: genes differentially expressed after treatment with a drug or compound
Resource: https://clue.io/

Up-regulated or higher (33):
FOXO1, RARRES1, GDF15, MYO6, PRKD1, GAS1, DUSP1, AGR2, ERBB2, CCL5, RHOBTB3, H1-2, YPEL5, PALLD, APPBP2, IL6ST, PLIN3, S100P, HOXA5, OSR2, DHRS3, LCN2, HLA-E, DEPP1, CXCL10,
CSTA, PEG3, PHLDA2, VCL, PPIC, ITM2A, DUSP4, DHRS7

Down-regulated or lower (29):
- SELENOW (selenoprotein W)
- ADD3 (adducin 3)
- TXNDC9 (thioredoxin domain containing 9)
- FABP5 (fatty acid binding protein 5)
- HAL (histidine ammonia-lyase)
- RIDA (reactive intermediate imine deaminase A)
- ADH1C (alcohol dehydrogenase 1C (class I), gamma polypeptide)
- ACAT1 (acetyl-CoA acetyltransferase 1)
- RBP1 (retinol binding protein 1)
- GJA1 (gap junction protein alpha 1)
- SLC39A14 (solute carrier family 39 member 14)
- BCAT1 (branched chain amino acid transaminase 1)
- SLC16A1 (solute carrier family 16 member 1)
- ID1 (inhibitor of DNA binding 1)
- ABL1 (ABL proto-oncogene 1, non-receptor tyrosine kinase)
- VDAC1 (voltage dependent anion channel 1)
- ADM (adrenomedullin)
- C6orf62 (chromosome 6 open reading frame 62)
- ENO1 (enolase 1)
- GPNMB (glycoprotein nmb)
- MAFB (MAF bZIP transcription factor B)
- TAGLN2 (transgelin 2)
- CLEC3B (C-type lectin domain family 3 member B)
- FHL1 (four and a half LIM domains 1)
- IGFBP7 (insulin like growth factor binding protein 7)
- HEBP1 (heme binding protein 1)
- TNS3 (tensin 3)
- VEGFA (vascular endothelial growth factor A)
- CADM1 (cell adhesion molecule 1)
